# APOC1

Organism: Homo sapiens
Source: Enrichr library LINCS L1000 CRISPR KO Consensus Sigs
Set type: genes differentially expressed after knockdown, knockout, mutation or overexpression of the named gene
Resource: https://maayanlab.cloud/sigcom-lincs/#/Download

Up-regulated or higher (242):
ABCC3, ACTC1, ADGRG2, ADO, AHCYL2, AIMP1, AIMP2, AMOTL2, ANAPC13, ANK2, APOD, AQP3, AQP8, ARHGAP29, ARL4A, ARMCX6, ARNT2, ASNS, ATP6V0E1, ATP8A1, AZGP1, BANK1, BCAR3, BEX3, BICC1,
BIRC3, BST2, C4BPB, CA12, CA2, CALML3, CALML5, CASD1, CCL17, CCL19, CCN1, CCN2, CCNE2, CCR7, CD1A, CD1B, CD1E, CD40, CD55, CDA, CDC42EP3, CDSN, CEACAM1, CEACAM6, CHAC1,
CHI3L2, CHIC2, CHP1, CHRNA3, CITED2, CNN3, CNPY3, COCH, COL2A1, COL4A3, COL9A2, CPA4, CPE, CR2, CRABP1, CRISP3, CRYAB, CTH, CWH43, CXCL13, CXCL14, CYP1B1, CYTL1, DCLK1, DCT,
DDI2, DDIT3, DDX60, DEGS1, DENND1B, DGKD, DKK1, DLC1, DNAJA3, DNAJC12, DSG1, DUSP5, EGR1, EGR2, EIF1AY, ELF4, ELOVL4, ENO3, EPB41L4B, EXT1, FGA, FGB, FGF13, FGG, FLG,
FLRT3, FN1, FRZB, FTH1, GADD45A, GALC, GCG, GEM, GGT1, GLS, GPRC5A, GPX3, GSE1, GSPT2, HBD, HDAC9, HK2, HOMER2, HOXD1, HSD17B2, HSPA1A, HSPA6, IFI44, IFI44L, IFI6,
IFIT1, IFIT2, IFIT5, IFRD1, IKBKE, IPO13, ISG15, ITPRID2, JCHAIN, KCNS3, KCTD5, KDM5D, KLK1, KRT10, KYNU, L1CAM, LBH, LEF1, LGALS3BP, LY75, MAF, MAN2A1, MARCKSL1, MGLL, MICAL2,
MLPH, MS4A1, MS4A12, MX1, MYBL1, NAV2, NEDD9, NEFH, NFATC3, NPTX2, NPY1R, NUAK1, NVL, NXPE4, ODC1, OLFML2A, OSTM1, P2RX5, P3H2, PDGFC, PDZK1IP1, PEG10, PHLDA1, PLAAT3, PLAAT4,
PLEKHB2, PLEKHM1, PLIN2, PLK2, PON3, POSTN, PPCS, PPM1B, PPP1R3C, PPP2R3A, PXDC1, QSOX1, RBM26, REEP1, RFTN1, RHOBTB3, RND3, RNF128, RNF167, RTN1, SCUBE2, SEC11A, SERPINE2, SGCE, SIDT2,
SLC26A3, SLC2A1, SLC39A14, SLC3A2, SLC6A14, SMPDL3A, SOAT1, SOX10, SPRED2, SQSTM1, SSBP2, STAC, STAP1, STK26, STK39, STS, SUCO, SULT1C2, SUPV3L1, SYNGR3, TARP, TBC1D9, TCIM, TDO2, TENT5A,
TFPI2, TGFBI, THBS1, TIMM22, TIMM9, TIPARP, TM4SF1, TMEM45A, TRAT1, TRIM33, TSPAN15, TTC39A, TUBB2B, TUFT1, XPNPEP1, ZG16, ZNF91

Down-regulated or lower (249):
ABLIM1, ACKR3, ACTA2, ACYP1, ADA, ADAMTS1, ADAP1, ADIRF, AHCY, AKAP7, ALDH1A1, AMDHD2, AQP4, AREG, ARHGAP26, ASPN, ASRGL1, AZIN1, B3GALNT1, B3GNT2, B4GALT5, BCL11A, BCR, BHLHE40, BIK,
BPGM, CALHM2, CAPN1, CASP2, CCNF, CD14, CD163, CD34, CD81, CD9, CES1, CFD, CIAO3, CLDN10, CLDN7, CLDND1, CLEC11A, CRLF3, CSPG5, CTSZ, CXCL8, CYFIP1, DDAH2, DEPP1, DGKZ,
DHRS3, DLST, DNASE2, DPEP1, E2F2, EIF4G1, EIF5A, ELP5, EMX2, EPHA1, ETNPPL, ETS2, EYA2, F13A1, F2RL1, FABP6, FADS1, FADS2, FAM107A, FASN, FBN2, FCGRT, FGFR3, FHL1, FIS1,
FKBP5, FLI1, FLOT1, FPR1, GAS6, GINS1, GLG1, GLUL, GNB5, GPX1, GRB7, GYPC, HBB, HCLS1, HEBP2, HIP1, HLA-B, HLX, HMGA1, HMGB1, HMGB3, HOXC6, HSD11B1, ID4, IDH2,
IGFBP2, INSR, ITM2C, KCNJ15, KDELR3, KIAA0040, KLK10, KLK6, KLK8, KRT13, KRT18, KRT19, KRT6A, KRT7, LAPTM5, LGR5, LHFPL6, LIG1, LMNB1, LMO2, LMO4, LSM7, LTBP3, LZTS3, MAB21L2,
MAPK14, MBOAT7, MECOM, MED24, METRN, MFAP5, MGP, MIF, MKI67, MME, MMP10, MNAT1, MNDA, MPP1, MPZL2, MRPL16, MS4A4A, MS4A6A, MSLN, MSX1, MUC16, MYB, MYO5C, MYRF, NCOA6,
NINJ1, NPTXR, NR2F1, NTS, NUCKS1, NYNRIN, PAX8, PBK, PBX1, PDE4B, PDE4DIP, PI3, PIR, PITPNC1, PLCB1, PLN, PLSCR4, PLTP, PLXNB1, PODXL, PROCR, PRPF31, PSMD3, PTPRD, R3HDM4,
RAB25, RAD23A, RAMP1, RARRES1, RBBP4, RBM39, RESF1, RFC5, RGCC, RGS5, RNF130, S100A2, S100A8, S100A9, SCD, SEL1L3, SELENOP, SERINC3, SERPINB3, SERPINB5, SERPINF1, SIRPA, SKP2, SLC1A3, SLC2A4RG,
SLC7A11, SMC1A, SORL1, SOX17, SPARC, SPARCL1, SPON1, SPRR3, SRPX2, SRSF1, ST6GAL1, STAT5B, STEAP1, STIMATE, SULF1, SUSD6, TCFL5, TFDP1, TKT, TLE5, TLR2, TM6SF1, TMEM160, TMEM231, TMEM47,
TMPRSS4, TMT1A, TNFAIP3, TNFAIP6, TPM2, TPX2, TRAM1, TRIP13, TSPAN5, TSPO, TUBB, UBE2S, UCKL1, UPK1B, VRK3, VWF, WFDC2, YKT6, YPEL1, ZDHHC6, ZFP36L2, ZNF423, ZSCAN18, ZW10
